GSE225901 0 V 1 DEXAMETHASONE HUMAN
Homo sapiens, Enrichr library RummaGEO DrugPerturbations 2025

Study: GSE225901
Set type: genes differentially expressed after treatment with a drug or compound
Resource: https://rummageo.com/

Up-regulated or higher (801):
NUSAP1, DCPH1, STMN3, RANBP1, PLXNA1, LMO4, ADI1, HIF3A, LIN28B, PBK, GPT2, MCM5, MAZ, RNF182, HDAC1, SHROOM2, DCX, CCDC88A, FFAR1, RAB33B, MCM6, GTF2I, LBR, ACVR1C, PALB2,
FDPS, NANP, MCM3, MEST, KCNJ2, USP37, CERS1, RCOR2, GTSE1, SNX5, ELF4, BRSK2, PRC1, SMARCE1, TSPYL4, TOPBP1, MVK, VIL1, CIDEB, PAXX, UXT, SACK1E, TRIM28, LIPC, PCYT1B,
RTKN2, HSPA8, EIPR1, PPP6R1, RAN, NDN, CCDC18, TMTC1, APOB, DESI2, ARF5, WDR62, TESC, WDR76, IQGAP3, CBLN2, CNTNAP3B, DSCC1, ZBTB34, STIL, PXMP4, TLDC2, TEDC2, GSKIP, RASA4,
SNRNP48, CNOT9, ZSWIM3, MIB1, SPDL1, ITPK1, JADE3, NCOA3, TMEM86B, KBTBD7, CBX5, HS6ST3, HSD17B10, EMC8, CASP2, FANCE, FGF5, SCML1, MSI1, CHCHD3, PRMT6, MAD2L1, KPNB1, PRODH, ZBTB8B,
SET, GAREM2, MSRB1, LIN9, TMEM198, UGT3A1, HENMT1, KIF14, TMPO, CDC7, CDHR2, EBF3, MCAT, PTPRU, KIF20B, RAD51AP1, E2F1, SLC25A1, SFXN2, SLC25A29, GINS2, FBXL4, CLPTM1L, COMMD2, MMAB,
PGP, RAD54B, RB1, NUP43, HOXB13, ARL6IP1, SLC7A9, NCAPH, IDH3B, GNPNAT1, STRA6, ABCC6, MED14, DLX6, CKAP2L, ACTRT2, ANK1, ASPM, GINS4, GPX7, PLCG1, ITPA, RPRD1B, C18orf54, FANCA,
MAP7D2, RMI2, CDC25A, DYNC2I2, LRR1, TPX2, CENPA, STARD10, ZWINT, UBA1, MYO19, ZNF282, SMIM44, HES6, NT5DC2, CCNE2, POTEE, ALDH7A1, MACROH2A1, GSG1, SAE1, ZNF3, GPR160, ATP2B1, GLTPD2,
KBTBD8, FBXO5, AACS, RAP2A, TAS1R3, MIOX, DHCR7, LDB3, CSAG3, MIXL1, MOSPD2, PCNT, RDH11, MRPS26, DEK, ELP6, MBOAT2, NCAPG2, DNMT3A, UBE2T, STARD3, EXOSC8, OCA2, ANKRD65, SOX12,
ADCY8, KHK, POLE, NETO1, TCEAL7, PEMT, RC3H2, CDH12, MANEAL, GABRQ, DHDDS, ALYREF, TUBB2B, NKAIN2, TCAF1, PCYT2, TIMELESS, SPC24, DDX27, HID1, PNMA3, RACGAP1, FIGNL1, ELOVL4, WASF1,
EPCIP, ATAD2, PANK2, H2AZ1, CCNB1, HMGN2, HJURP, TBC1D3E, ASF1B, MAGEA3, MAGEA6, CAMSAP3, TYMS, NHERF1, PCYOX1L, FAM81A, ASCL2, PGAP6, MSH2, HMGN1, STMN1, F7, CCSER1, GLYCTK, RASA4B,
PANK3, CENPK, ERG28, RTL10, DCUN1D3, SLC34A3, SMC4, HAUS1, TCN2, BMP8B, EZH2, MUSK, CACNA2D1, MAP4K2, LCORL, ASCL4, CAND1, CPSF4, TACC3, FOXJ1, CEP295, POMT1, SYAP1, SLC38A3, MMS22L,
ENHO, XK, ADSL, GID8, ZNF354C, CSNK2A2, ACTN2, SH3D19, POLR2D, CYREN, CPSF3, GTF3C5, GAS2L3, MSH6, ATP5F1E, CCNE1, IPO9, RBBP4, DDX39A, SLC35H1, NFATC3, TCF19, CENPF, KIF2C, THOP1,
RNASEH2A, TFDP1, RAB3D, PGAM5, CCNB2, LLGL1, PPP5C, SMC6, PLEKHG6, TBCB, GPRIN3, HSPD1, REC8, NUP205, SEMA3A, GGCT, ZNF141, RUVBL2, FANCB, PCDHA12, TET1, PYCR1, PPP1R14C, PYDC1, DUSP9,
SVOP, ANLN, XKR7, LRRC63, USP9X, ARHGAP11A, CEP44, SMIM45, KIF18A, MAP3K4, GRPR, PAICS, IGFBPL1, SLC39A10, HSD17B7, SHMT1, DONSON, ARL6IP6, MYCN, CHEK1, DEPDC1, GPR153, DNMT1, PHACTR3, NUP160,
CDCA8, UNC5A, SUZ12, CDK5, NPR1, C14orf39, TTLL12, RBL1, DNA2, BRCA1, RBBP7, PDXDC1, GPR137C, DHX15, MED25, TPGS2, KIF11, CBR1, NSD2, HSPA2, CCNY, AHCY, WEE1, MID1IP1, KIRREL2,
PDHA1, CDC6, NTN3, MPHOSPH9, BUB1, CRISPLD1, SMARCAD1, CENPH, POLE2, RTL6, DTYMK, DMRT2, PXMP2, POLD2, TIMCC, ANXA10, HSD17B11, AQP4, KLHL15, SLC2A6, REEP1, PRXL2A, EDARADD, WDHD1, NUP155,
KIF2A, NEUROG3, CASP8AP2, ELAVL3, FOXM1, SCML2, ELAVL2, TMSB15B, FAM111B, PAXIP1, CBX8, RWDD4, GRB7, NSDHL, PKMYT1, NDUFB11, TUT4, MGA, PTTG1, CYSRT1, JSRP1, NEURL1B, CCDC33, LRRC20, BRI3BP,
CASK, PSPH, CRMP1, PLK4, ZNF133, TXNDC16, SLC25A15, RORA, TMPRSS6, POLA1, CNTNAP2, ZC3H14, SLC18A3, UBE2G1, SYP, SQLE, TMEM106C, SLC27A2, TEX55, KCND1, NDUFAB1, CLRN3, PARPBP, PRODH2, NECAB3,
GPSM2, EPHB1, HMGB2, SPTBN2, GATA4, LSM5, BRCA2, HTR1D, PM20D1, PLCXD1, RAD21, PAGE5, C1orf210, YKT6, ZNF212, CCNF, CEP131, PHF19, FAM131B, ZBTB16, KCTD5, PDIK1L, NOL4L, POGLUT2, CENPE,
CRYGC, XRN2, SLC5A6, QPRT, MAGEA2, CENPM, GPR179, OTUD6B, NUF2, MYOM3, PRAME, PMS1, UCK1, SGO1, LMF2, GMPS, PLEKHB1, YBX1, C2CD4C, EMP2, TRPC4AP, SLC29A1, CSRNP3, CENPW, CPNE1,
CENPO, CTNNBIP1, SLF1, SNX4, TSPAN5, PCGF6, EPCAM, TUG1, ZNF512B, FGFR4, CDK2, ATP2A2, KNL1, TMEM179, SLFN13, LIPG, CDK4, FEN1, SUV39H1, FARP1, UBE2C, ZNF185, ISX, CDCA2, NOP56,
SLC25A13, FDFT1, NCAPG, PACSIN3, CSE1L, GLUL, CTNNBL1, GRIK3, HMSD, ANKRD18B, MCM4, MTOR, MAGEA9, NKX6-3, MAF, SLC22A16, PARP1, CENPU, ICMT, KNSTRN, PANK1, RFC4, CBX2, CHKA, TRIM24,
KIDINS220, SIGMAR1, PRNP, CCT5, LRTM2, TTC38, RASSF10, PAGR1, SOWAHA, FADS2, GCSH, GUSB, MTF2, RNF8, UBE2V2, MCM7, DCAF7, HMMR, WDR6, PKDCC, NNAT, SLC68A1, PQBP1, EHD1, SRPK1,
SLBP, ABCB9, MAB21L4, LHX4, CYB5B, COCH, IDH1, DPP10, KPNA2, OSBP2, PROC, KCNQ2, LRATD2, NRXN2, ZNF200, PAXBP1, SOAT2, FANCI, LMNB1, SLC35A2, CKAP2, ZCCHC3, MAGEA2B, VHL, INKA2,
ANKS4B, FOXD1, DLGAP5, NPHS1, CBX4, FARP2, COPS6, TOP2A, CENPI, HYLS1, CDKN2A, FAM184A, AMIGO2, CENPV, SLC16A10, SGK3, ATP5MC3, STXBP4, HNF1A, PRELID3B, PCBD1, VPS13A, TTI1, EEF1A2, PGRMC1,
CDK16, SGO2, CDC20, IPMK, KLHL14, GEN1, SPAG5, STRN4, DHCR24, BTBD3, ASIC4, USH1C, NUP62, SHPK, CDH4, GAL3ST1, SFXN1, RPS6KB2, PPIA, TROAP, SAMD5, ITGB1BP1, SKA3, CLCN5, SPEG,
CHRNA5, CACNG4, SMUG1, AURKA, CDK14, CCDC22, ADAMTSL1, PLAGL1, TMX1, CKS2, CDK1, CATSPERT, CEBPA, NUDT16, SLC66A1, KLHL29, SCARB1, POFUT1, SSTR3, PAX5, FGFR3, NEK2, CDKN2C, GCHFR, ARPP19,
YWHAQ, GRID2, NNT, CBFA2T2, TOP3A, TMEM38A, MOGAT3, NDC80, BIRC5, INSM1, DIDO1, DSN1, KCNH6, NUP50, SLC9A2, MSL3B, SLC25A10, UBE2S, AASDHPPT, DCAF16, UGT8, NKX2-4, NCAPD3, TMEM97, NEIL3,
CLDN18, IGDCC3, BID, GRIPAP1, RFC5, FLVCR1, MTMR4, LSM8, PDXP, CDT1, SLC2A4RG, ZNF518A, ZNF367, PTGR3, LINGO1, TMEM37, SMTNL2, LARS2, CC2D1A, DGCR6L, PCSK9, RABEP1, ESPN, KIF15, KHDRBS3,
HMGCR, ELOVL2, PDP2, PIM2, APMAP, COASY, PPP1CC, STOX1, CHRNB2, ZWILCH, RPN2, ZNF473, ADGRG2, A1CF, NISCH, FCGRT, TMEM170B, PRR15L, AKT1, PCNA, ELOVL5, AGPAT5, SAPCD2, NETO2, MMP17,
TDG, DPEP1, DOCK8, POLA2, HELLS, MTHFD1, DMTN, HCN3, OIP5, IREB2, SSX1, KNTC1, MAGEA9B, CARHSP1, MGAM, SACK1D, SRP9, SLC16A11, MTARC1, MAGEA12, VPS50, RAI1, MRPL49, KCTD17, LRIF1,
UCP2, DBF4, TFAP2B, TTK, KIFC1, CDC25B, GPAT4, CSAG1, KCNG3, SMPD4, GDF11, GGH, CDKN3, SELENOI, ECT2, FKBP5, IGF2BP3, GINS1, SPINDOC, RRP36, KLHL23, RPS6KA1, RXRA, HAAO, GPBAR1,
CDCA7

Down-regulated or lower (1434):
CFAP263 SMIM32 EPB41L2 LTBP3 TRDMT1 MGAM2 OAF ABCA9 INPP4B AGAP1 PCDHGA5 SLC16A14 SAMD8 GAD1 MT1H ATP13A4 LYN C1GALT1 ZHX2 EGF MSN GJB1 NUMA1 DHRS2 FTH1
TTC27 TMCO4 SLPI PHTF2 SHTN1 ELF3 PCDHB9 PIGU CREBL2 GLIPR1 ETV7 LYRM9 SLC6A4 KLHL3 GPAT3 GATA2 HPS1 PCDHGB3 UBD SEMA5A TNS3 FZR1 GLTP IFT88 COG7
CDO1 NLGN1 CLCN3 LAMP2 LPP SLC44A4 SAMD12 EDA2R ATP7A PCDHB15 MAP3K5 EXPH5 SH3BGRL UBA7 CUBN PCDHB12 IRAK2 PLAT STAT3 LARP4B LMNA RAB18 IL17RE ALPK3 PSMB10
GABARAPL1 C2CD4B ZNF415 NHLRC2 CTSS NFKB2 LDB2 RNASEH2A AGTRAP ESRRG HSPB3 NECTIN2 VAT1L GPRASP2 CFI HIVEP2 RNF19B PPARGC1A COXFA4 EVA1C TRPS1 MGST1 ISL1 NT5C2 IMMP2L
PARP12 APOH SH3D19 KCNMA1 GSTO1 MYH9 FOXQ1 VGLL1 DNAH5 KCND3 P3H3 AFF4 CD300C TLR2 TOMM7 CDK6 SDC4 S100A8 LCN2 MAP7D3 RABL3 MAML2 EXOC1 MAP3K7CL PTK2
CFH YPEL3 TMEM229B GBP1 NAP1L2 MCC TMEM100 FHIP2A TSPAN6 HNMT TSPAN8 GSN CFAP44 NAALADL2 CAMK1G GRIA3 DMD NR1H2 VGF PCDHB6 KDSR CXCL17 ALDOB ACVR1 CNIH3
SPIRE1 PSMB8 DNAI7 ARAP2 DHX32 CBX7 TACC1 SLC40A1 BTN3A1 NAV1 ASPH RDH13 LY96 CA1 ANO2 RHOD MRNIP TAX1BP1 DNAJA4 ZNF217 ACADVL CFAP221 KTN1 BBC3 XYLT1
GLT1D1 UNC5CL MCHR1 SAMD11 SERPINB6 GALNT8 MOB3B LGMN LRRK2 STAT6 DECR1 DHRS7 GCNT4 LOC102724428 S100B USP25 CYP2C8 RGS1 PLCH1 CARD16 TMEM123 PEMT CUZD1 THBD IRF9
SYT5 GABRE CCDC191 CLIC2 DOK5 CHL1 XPNPEP1 ERAP1 CTNND1 BLTP1 KL PSD4 CLIP4 PITPNM3 RAB20 LMCD1 SLC41A1 BMERB1 IL17RC STEAP4 DUSP28 DZIP3 MEF2C ISG15 UCN3
TM4SF18 SGPP2 CYBA CCDC184 GATA6 NSG2 PATL2 MGLL PSMB9 AKAP12 HKDC1 CERS4 MX1 FRZB SPATA18 LDHD RHEX BCL2L15 CD59 SOD3 FILIP1L ZBTB20 PDK3 ACAD11 PPFIBP2
PNRC1 MXI1 B3GNT3 GUCY1B1 ZNF816 XKR9 GJB2 TNS2 CRYL1 UBXN10 GDI2 RASEF LGALS4 LIMCH1 OR2I1 SUGCT SP140L FRMD6 ODF2L SMAD7 PIK3IP1 OTUD1 TMT1A MBOAT1 DST
ZNF257 BIRC3 BBIP1 PCK1 SYNPO2 KCNA2 SLC12A8 MIPEP SDCBP2 ZNF626 SLC16A7 CCL3L1 FBH1 CYBRD1 CYP4V2 BEND7 PTGFR DNASE2 IGF2BP2 KIF5B TAPBP PLEKHB2 ERLIN2 LYVE1 SHANK2
CACNA1A KCNK1 PDLIM3 PCDHGB2 GANC ZXDA SHC1 MAP2K3 CALCOCO1 GUCY1A1 ADGRG1 ARHGAP24 RIMKLB THNSL2 EPB41L4A ADGRL2 LPAR1 GLRX3 DEFB1 STAM2 SLC16A6 ARHGEF37 PKIG PARVA RNF217
PCDHGB7 VSTM2A KIFAP3 PCDHGA9 CMBL PCDHGB1 AADAC RNF19A TMEM271 GPRASP1 CSF2RB FAM149A BCAS4 N4BP2L1 ZNF677 VAV1 ACSL5 DCSTAMP PSG4 TRIM50 PARP10 MYO5A TYW3 CD44 PLAU
DDO SPTLC3 SLC46A3 DYRK3 TSC22D1 FAM163A GOLGA8N PCDHGA3 DUSP16 PARM1 HBP1 RNF213 IL1RN FMO4 BHLHE40 ICA1 ZNF558 SELENBP1 NAV3 EHF ABLIM1 SPSB1 NCF4 SLC22A3 ANXA3
PPP2R5C PDE3A EMP1 SLAMF8 TAPBPL EML3 KCNH8 PABPC5 TNFRSF10B MRC1 ELMO1 KCNA5 MVP BDKRB2 ZNF311 SLC35F2 SQSTM1 SPART DDIT4 HOXA5 PDIA2 PHF21B SDSL WHRN SEMA6D
CRTAC1 APP B2M DTX3L MIOS MAT1A KIAA0040 ITGAV NDFIP1 GGT6 HEXA H3-7 FYCO1 CTDSP2 FGFBP1 SYBU HBEGF STAT1 JOSD2 SLC4A10 PDE10A AREG RIPOR1 MLXIP GLT8D2
PCDHGC3 IDS CKAP4 BBX NACC2 RASGRP3 ARHGAP42 KIAA0319L ZNF665 PTP4A3 CIRBP GYPB IFIT5 GYPC PYROXD1 OXR1 PTN VLDLR SLC20A2 PCDHGB6 IL17RA HSPB1 NIT2 SETBP1 ANXA1
SLC7A2 GSTO2 XKR4 ATXN1 ARHGEF7 NAP1L3 RGS5 CCDC186 CDR2 EMP3 EVI5 TMC5 SOCS3 VOPP1 CLIC5 SPTSSB HLA-DRB1 SMAD9 LIPH MAMLD1 GPR162 PCDHGA10 TMEM273 SP100 IFT172
BAMBI SRGN RORC CFB ZNF682 NKX6-1 KPNA7 FES GRB10 PRRX2 COXFA4L3 APOL6 CAPN2 MLLT6 NOSTRIN ENO4 NPY1R BRSK1 FSTL5 SLC25A34 S100A14 ABCC9 GLRA1 ARFGEF1 SLC2A13
BHLHE41 DNAI4 STYXL1 DYRK4 HIF1A PSTPIP2 SMARCD3 NLRC5 IFITM3 THEMIS2 SNX12 SUN1 SETD7 ZNF671 TNFRSF12A LY86 POF1B RSU1 SYT8 HSD11B1 ZNF160 ITPR1 BCAR3 CYP3A5 PEA15
KIAA1217 TRIM22 KIRREL3 AKTIP BCAS3 AHR SMURF1 NTN4 SOCS2 H1-0 ABCA10 EDNRA MYRIP HDAC5 NME5 INPP5F ELAPOR1 KLHDC1 HABP2 ACBD5 PLA2G4C LITAF PCDHB13 GNG11 ZSCAN18
OR2L13 OPTN SERPINB4 TMEM248 SH3RF2 GRM4 SLC45A3 FBXW7 SEC14L6 DYNC2H1 LNX1 CXCL16 HSF4 KRT222 PSME2 MSX2 GJD2 STEAP1 RBPMS RNLS FSTL4 STAT2 IFIH1 GPR19 CNTN5
PCDHB10 JAK1 TMEM231 ICOSLG ZNF12 PTPRH YAP1 THRB CCRL2 CACNA1D KCNN4 PIGR EVA1A AQP8 CCDC50 POU6F2 SNX13 SMIM44 CASP7 CCPG1 C9orf152 NCDN RPS27L IFI44 LCP2
C2CD4A PTGER4 NALCN NEK1 DIXDC1 TFPI WDR37 HGSNAT ITPRIPL2 PLBD1 FAM180A RALYL BLVRA TRIM6-TRIM34 ATP9B XDH MT1M CHGB MEIS1 VWF STBD1 TMEM236 TEK FAM228B ZNF888
CD274 GCGR EFCC1 ADRA2C MAP4 TMBIM1 SLFN5 WWP1 PNPLA7 SAV1 PPP1R21 CDPF1 ODAM EXT1 NMD3 FPGT-TNNI3K TMEM176A NFASC KLHDC8A TPD52L1 PLK3 ERP27 SARDH MFAP3L HPN
DUOXA2 B3GNT7 SMAD1 COMMD3 HOPX COL28A1 RABAC1 PLPPR2 C5orf58 HS3ST3A1 ITGB6 MACF1 RNF141 PDGFC RETREG1 APBB3 ATP10B DGKA SUSD6 PCDHB7 CRPPA CLDN6 ARID5A TCP11L2 CADPS2
CASP10 CCDC92 TSPO ITGB8 SELE COPS7A CCND1 SPG11 VPS13D PBXIP1 DNHD1 TMEM205 GKN1 AMY2B SIAE PDGFA PTPN13 RIOX2 ITM2A SPATA6L KIAA0319 TCN1 JAZF1 IFIT1 ZNF347
ADCY7 GOLGA8M FAM53B SATB1 PARP11 ST6GALNAC1 KCNIP1 ST14 LGALS3 ZNF737 SERTM1 GTF2E2 RNASE1 PDK4 PREX1 RNF180 UNC5C ZNF701 SRD5A3 GRIK5 KLHL41 MRAS PCDHA6 GSDMD LCA5
CPQ SUMF2 FRRS1L FKBP14 LRFN5 GTF2IRD2B RAB11FIP2 BTC NPC1L1 SLC8A3 RAPGEF2 ZNF676 PIGB PHLDA3 MCF2L2 IFI35 SLC9A9 DCAF6 CTXND1 SPACA9 SQOR NBR1 KRCC1 PLPPR4 STAT4
TNFRSF1A METRNL FHL2 TANC1 INF2 GLI3 TMPRSS2 RAB44 PDE8B THNSL1 SYNGR1 SGMS2 ITM2B PRDM1 RGS9BP ADAMTS1 ZEB1 NSG1 ZNF585B KLF2 FGGY MEI4 CHLSN RASSF3 FAM107A
CPNE8 SLITRK1 MYCBP2 VPS13B CFLAR SOAT1 ICAM2 C4orf54 RAB27A SLC6A14 IER3 SGIP1 SPRYD3 NR3C2 CHD9 RNF216 ZNF208 OTUD7B PHF1 GSTA2 TG SUN2 OCRL REST ZDHHC11B
RAB11FIP5 PCDHGA4 TLR3 TGIF1 NDNF ADAMTS18 LRP10 TNFSF13 TLE2 PTGFRN AMBP RETSAT SPTBN1 RARB GARS1 ALDH1A3 IGFBP7 KRT23 TMOD1 SPRY2 SLC4A4 PPP1R3B CECR2 LRRTM2 STOM
PCDHB14 SNAI1 ARHGAP26 NMNAT2 NAV2 ZMAT1 AKAP3 PAPSS2 AVPR1B CD99L2 ENAM PTPRJ PNKD ZNF736 ABCC4 GJA3 YPEL2 TRIM69 NNMT IMPA2 CCND2 GALC GABBR1 PAPPA2 BMPR2
IFIT2 RNF150 SLC38A5 ENDOD1 SHFL UGT2A3 INSYN2B GATM C3orf52 CLEC1B TDRP FOLR2 BAG3 ENPEP SAMD9L PALM2AKAP2 PALLD MPPE1 ERMP1 ARFGEF3 TIMP1 FOXO3 VWA7 SALL4 SLC1A1
ADCYAP1 CARD6 DTX4 PRICKLE1 FNDC3B LYZ TMEM127 SIDT1 PDZK1IP1 NPAS2 AKT3 PGR TRPC7 SS18 CD40 LIF NYAP1 NSMAF SPPL2A CASP4 CILK1 PSME1 TMEM17 INTS6L MPPED2
NCMAP ACKR3 MTMR11 RNF212 ACTR10 CPT1A HAND2 HS6ST2 B3GALT5 LYPD6B IQCK CCNDBP1 FBXO6 ETFB COL13A1 VWA2 C19orf33 ATP11C WWC1 DLC1 HERC3 CORO2B AMOT RAB30 PLAAT3
HSH2D SLC38A1 SLC14A1 SCNN1A NDUFA2 DNAL4 FCGR3B ABCA1 FHIP1A SLC23A1 IL15RA PTK2B FAM171A1 HOXB2 BLVRB FAM114A1 CLDN14 CNKSR3 CD63 IFIT3 DIO2 ANKRD37 YME1L1 S100A13 CLEC14A
FAHD2B FASN L3MBTL4 HIBADH GPR158 TTC21A LMO1 PCDHGA6 TAF4B SERINC1 ZFYVE28 GADD45B ULK4 TPBG CHST15 GRAMD1C ASAH1 IRAG2 ZMYND11 RASGRF1 GBP2 DRAM1 TK2 FRY MMACHC
CERK WSB2 AOX1 CCNO LONRF3 TNFSF15 NUPR2 HOXB3 FOXL1 NFATC2 GOLGA7B RASD1 TMEM87B PRPF18 DHX58 TSHZ3 NYAP2 DENND2B NAA20 AIFM2 FAM90A11 ABCA6 LYST PPP3CC PLVAP
DNAAF11 VAMP4 PIK3AP1 NCSTN SCN1B NPHP1 NFIB MDFI ADAM28 SERPINI2 SEMA3E KCNK3 TMEM144 CRCT1 BCHE NFATC1 CDC42SE1 APCDD1L PDLIM2 GABPB2 SBNO2 IKZF2 TNFSF12 PLAAT4 CYFIP1
PROM2 MKX LRRTM3 TBC1D23 ARL8A ZNF83 ARHGAP1 PROS1 ST3GAL1 SRI NEGR1 PRSS23 IRAK4 PEX11B RNF103 TM4SF4 UMAD1 DSTYK FGF19 PRDM5 ZNF493 TPST1 ARRDC2 MAN2C1 DPYD
ZNF320 TNFRSF21 SIL1 TPRG1L OTOGL AMFR NMT2 F3 MICOS10-NBL1 ADAR SCG2 LENG9 TRPV2 HLA-DRB3 GP2 DTNA SEC14L3 LRIG3 PLA1A SUCNR1 PPP2R2D EPC1 UBE2E1 NCOR2 POU2AF2
CREBRF ATP2B4 JADE1 CTSZ ARHGAP21 TMEM176B PON2 TSPYL2 EGFLAM KLHL13 DACT2 GSTP1 COBL ZNF521 CNRIP1 ANKRD34C ENPP5 RGS11 KLF9 STK17A ECPAS WDR11 PCDHB8 REG3G SCAF11
CDH6 RAB7B PRSS8 TPPP3 TXNDC11 ERC2 SLC5A1 STEAP2 IGF1R ARSG PCDHB4 ATL1 WDFY2 ABTB3 NR5A2 CD151 ABHD2 PARP8 GRID2 SORL1 FYB2 SLC8A2 EDEM1 ECM1 ACHE
RTP4 MBNL2 CATSPERB TRIM8 GDF15 RAB6C BEGAIN CCZ1B MYADM KDR TBC1D9 IQGAP2 PTPRF CLIP1 CTSO TCF7L2 C1orf115 DCAF12L2 PDLIM5 ANKH UNC93B1 SMIM14 NACAD PMP22 ST8SIA3
CASP1 SLC9B2 CLN5 MFSD6 PNLIP FURIN STING1 CLDN4 CTSB FBN2 CCL4 TMEM117 TTC17 ZNF844 ZNF438 PTF1A UFSP2 OTUD4 STK32B TRPV6 HEXB RGN OPRM1 HTR3A CLMN
NEURL3 DNAJC3 LRRC37A2 CFAP70 EFCAB8 PITPNC1 ZNF91 IQSEC1 NDEL1 TASOR2 EIF3A TLE3 CCDC7 PI3 TRMT9B FAM177A1 TTR CTNNA1 ARHGEF17 GJB3 KCNA6 RIN2 MACC1 ITIH4 TNFAIP6
FOSL1 PDXK SEC31A PCGF5 GOLGA2 ABR TMED7-TICAM2 MTURN ANXA4 CSGALNACT2 HTRA3 ATG2B AAK1 MXRA5 SLC6A17 KIF5A CPNE3 CD47 DHRS3 YWHAH ETS2 PLXNB3 PLEKHH2 OCLN CNKSR1
DIP2C ANXA11 ZNF25 ADD3 PKP3 EPHA2 RIC3 SNTB1 TBC1D30 PARD3B CCL3 DPYSL3 FZD6 HERC6 FOSL2 ADAMTSL2 INTU ZNF429 HYDIN SCG5 LGALS8 ZBTB38 PTPRM IFI16 HLA-DRA
FBXO32 WIPI1 ESR1 ARHGEF3 INAVA ABCA13 CCDC71L VSTM2L MBOAT4 CPEB1 CUEDC1 SELENOM LHFPL2 TMCC1 VAMP8 EHBP1 PDLIM1 IL13RA1 WARS1 PREX2 CYSTM1 CPA4 MSANTD1 PPP2R2B MAN1C1
FLNB TNFRSF10C ZNF808 IL6ST SPRED3 ANO1 FXYD5 ZNF117 MAST4 SLC24A3 GSAP MSRB2 NIM1K GNPTAB PLAG1 GPX3 VPS13C SARAF RIPK3 FABP5 ABCC3 FZD8 EFR3B KIAA1549L IL12A
MUC16 DNER TSPAN31 TRIM38 ADPRH PRKCE C11orf96 ITGAM FGF10 ARX CLSTN1 UBE2E2 DDX24 STK32A PCDHA4 NMI DENND4A KCNC4 ITGA10 DDX43 EEF1AKMT2 CA2 POU6F1 LAD1 RFX8
FJX1 AHI1 FAM133A AMPH GDA CHD6 PLEKHA2 EIF3D CARD11 SNRPN JAKMIP3 SLC35F4 HR TAS2R45 GRK3 KIF13A ATP8B1 MLPH PARP14 WASHC2A TRIP11 CDH10 MGMT TIMP2 GCSAM
CALCRL LOC102724023 PJA2 MAP3K1 RELB SPEF2 CDC42EP1 CCDC159 CSGALNACT1 MINDY3 GPC4 WAC SFTPA2 LRG1 ORM1 B4GALNT3 BOK ITGA3 ZNF727 AQP3 RASGRP1 SMARCA1 DYNC1I1 LDLRAD4 VMP1
ENTPD3 ABI1 SH3BP4 ECSCR DDX60 FOXF1 SRGAP2 ARHGDIB KCNIP3 THSD4 MPP2 BST2 ROM1 REEP5 RBP1 MAFK EIF4E3 GPX2 HDAC9 BCL3 ST6GALNAC6 SORBS3 ALCAM ADGRF4 ATOSB
SAMD4A BNIP5 POLD4 CD55 POC1B-GALNT4 RHOQ SESN1 PRLR FOXC1 TMEM121 IL1R1 TAOK3 FMOD ERICH5 SEC14L2 TANC2 NFIA MT2A SLC25A37 ERG WDFY3 HTR1F PHF11 UBE2L6 ADIRF
MB RAB31 BEST1 PERP HLA-F VWDE PNPO CAMK2D PRKN
